Perindopril (erbumine)_HOP62
Homo sapiens, Harmonizome dataset Tahoe Therapeutics Tahoe 100M Perturbation Atlas

Perindopril (erbumine) perturbation in HOP62 cell line (Tahoe Therapeutics)

Set type: drug perturbation
Association: gene-drug perturbation associations by differential expression of gene following drug perturbation
Measurement: gene expression by RNA-seq

Increased expression (100):
- FNDC3B (fibronectin type III domain containing 3B)
- P4HA1 (prolyl 4-hydroxylase subunit alpha 1)
- UACA (uveal autoantigen with coiled-coil domains and ankyrin repeats)
- FAM13A (family with sequence similarity 13 member A)
- HSP90B1 (heat shock protein 90 beta family member 1)
- TRIO (trio Rho guanine nucleotide exchange factor)
- GBE1 (1,4-alpha-glucan branching enzyme 1)
- CD109 (CD109 molecule)
- SPARC (secreted protein acidic and cysteine rich)
- GOLGA4 (golgin A4)
- PABPC1 (poly(A) binding protein cytoplasmic 1)
- NGLY1 (N-glycanase 1)
- FLNB (filamin B)
- RBPJ (recombination signal binding protein for immunoglobulin kappa J region)
- ANKRD28 (ankyrin repeat domain 28)
- LOX (lysyl oxidase)
- PLOD2 (procollagen-lysine,2-oxoglutarate 5-dioxygenase 2)
- PDE10A (phosphodiesterase 10A)
- ZNF148 (zinc finger protein 148)
- SETD5 (SET domain containing 5)
- UBA6 (ubiquitin like modifier activating enzyme 6)
- HUWE1 (HECT, UBA and WWE domain containing E3 ubiquitin protein ligase 1)
- NPM1 (nucleophosmin 1)
- ZNF292 (zinc finger protein 292)
- RBMS3 (RNA binding motif single stranded interacting protein 3)
- RUNX1 (RUNX family transcription factor 1)
- UBR5 (ubiquitin protein ligase E3 component n-recognin 5)
- SPAG9 (sperm associated antigen 9)
- MYOF (myoferlin)
- SLC2A3 (solute carrier family 2 member 3)
- PCBP3 (poly(rC) binding protein 3)
- IGFBP3 (insulin like growth factor binding protein 3)
- RNMT (RNA guanine-7 methyltransferase)
- HELZ (helicase with zinc finger)
- NR3C1 (nuclear receptor subfamily 3 group C member 1)
- DST (dystonin)
- OGA (O-GlcNAcase)
- VEGFA (vascular endothelial growth factor A)
- KCNMA1 (potassium calcium-activated channel subfamily M alpha 1)
- KMT2E (lysine methyltransferase 2E (inactive))
- SBF2 (SET binding factor 2)
- ADM (adrenomedullin)
- INSIG2 (insulin induced gene 2)
- ARRDC3 (arrestin domain containing 3)
- TMF1 (TATA element modulatory factor 1)
- YEATS2 (YEATS domain containing 2)
- PCBP2 (poly(rC) binding protein 2)
- GNPDA1 (glucosamine-6-phosphate deaminase 1)
- MIMS1 (mitochondrial inner membrane structural 1)
- SEPTIN9 (septin 9)
- RBM39 (RNA binding motif protein 39)
- LCORL (ligand dependent nuclear receptor corepressor like)
- BCAT1 (branched chain amino acid transaminase 1)
- TGFBI (transforming growth factor beta induced)
- PTK2 (protein tyrosine kinase 2)
- TTC3 (tetratricopeptide repeat domain 3)
- TNS1 (tensin 1)
- KMT2C (lysine methyltransferase 2C)
- RNF145 (ring finger protein 145)
- PDIA6 (protein disulfide isomerase family A member 6)
- PICALM (phosphatidylinositol binding clathrin assembly protein)
- FNIP1 (folliculin interacting protein 1)
- GRB10 (growth factor receptor bound protein 10)
- UGCG (UDP-glucose ceramide glucosyltransferase)
- COPA (coat protein complex I subunit alpha)
- SRP54 (signal recognition particle 54)
- SMAD3 (SMAD family member 3)
- HIVEP2 (HIVEP zinc finger 2)
- ESYT2 (extended synaptotagmin 2)
- NKTR (natural killer cell triggering receptor)
- EYA1 (EYA transcriptional coactivator and phosphatase 1)
- PDIA3 (protein disulfide isomerase family A member 3)
- HNRNPDL (heterogeneous nuclear ribonucleoprotein D like)
- KDM2A (lysine demethylase 2A)
- ANXA2 (annexin A2)
- LDHA (lactate dehydrogenase A)
- SEC23A (SEC23 homolog A, COPII component)
- COL5A1 (collagen type V alpha 1 chain)
- LRRFIP1 (LRR binding FLII interacting protein 1)
- ELL2 (elongation factor for RNA polymerase II 2)
- PRELID2 (PRELI domain containing 2)
- ZNF451 (zinc finger protein 451)
- IRS2 (insulin receptor substrate 2)
- LIMCH1 (LIM and calponin homology domains 1)
- TXNIP (thioredoxin interacting protein)
- MGAT5 (alpha-1,6-mannosylglycoprotein 6-beta-N-acetylglucosaminyltransferase)
- NAV2 (neuron navigator 2)
- CD47 (CD47 molecule)
- MEF2A (myocyte enhancer factor 2A)
- IGF2 (insulin like growth factor 2)
- BBX (BBX high mobility group box domain containing)
- WAC (WW domain containing adaptor with coiled-coil)
- BNIP3L (BCL2 interacting protein 3 like)
- RNF24 (ring finger protein 24)
- SERPINE1 (serpin family E member 1)
- MYO1B (myosin IB)
- FHIP1A (FHF complex subunit HOOK interacting protein 1A)
- KHDRBS3 (KH RNA binding domain containing, signal transduction associated 3)
- RB1CC1 (RB1 inducible coiled-coil 1)
- PLEKHA2 (pleckstrin homology domain containing A2)

Decreased expression (100):
- CD44 (CD44 molecule (IN blood group))
- HMGA2 (high mobility group AT-hook 2)
- RFX8 (regulatory factor X8)
- DCBLD2 (discoidin, CUB and LCCL domain containing 2)
- GAPDH (glyceraldehyde-3-phosphate dehydrogenase)
- TMSB10 (thymosin beta 10)
- VIM (vimentin)
- EGR1 (early growth response 1)
- EXT1 (exostosin glycosyltransferase 1)
- ITGA3 (integrin subunit alpha 3)
- GLIS3 (GLIS family zinc finger 3)
- VCL (vinculin)
- ACTG1 (actin gamma 1)
- COL6A2 (collagen type VI alpha 2 chain)
- AHNAK (AHNAK nucleoprotein)
- STC1 (stanniocalcin 1)
- MT2A (metallothionein 2A)
- NAV1 (neuron navigator 1)
- TPT1 (tumor protein, translationally-controlled 1)
- LOC112694756 (uncharaterized LOC112694756)
- CDH13 (cadherin 13)
- CCND1 (cyclin D1)
- CLMP (CXADR like cell adhesion molecule)
- BICD1 (BICD cargo adaptor 1)
- NALF1 (NALCN channel auxiliary factor 1)
- RASSF8 (Ras association domain family member 8)
- PITPNC1 (phosphatidylinositol transfer protein cytoplasmic 1)
- LAMB3 (laminin subunit beta 3)
- TIMP1 (TIMP metallopeptidase inhibitor 1)
- DUSP6 (dual specificity phosphatase 6)
- KPNA4 (karyopherin subunit alpha 4)
- ACTN1 (actinin alpha 1)
- CXCL8 (C-X-C motif chemokine ligand 8)
- MAP4K4 (mitogen-activated protein kinase kinase kinase kinase 4)
- ACTN4 (actinin alpha 4)
- SPRED2 (sprouty related EVH1 domain containing 2)
- IER3 (immediate early response 3)
- PLEC (plectin)
- GNB1 (G protein subunit beta 1)
- ARPC2 (actin related protein 2/3 complex subunit 2)
- RRBP1 (ribosome binding protein 1)
- HSP90AA1 (heat shock protein 90 alpha family class A member 1)
- RPLP1 (ribosomal protein lateral stalk subunit P1)
- CDCP1 (CUB domain containing protein 1)
- MYL12A (myosin light chain 12A)
- TUBB6 (tubulin beta 6 class V)
- IL1RAPL1 (interleukin 1 receptor accessory protein like 1)
- SIPA1L1 (signal induced proliferation associated 1 like 1)
- ITGB1 (integrin subunit beta 1)
- SPRY4 (sprouty RTK signaling antagonist 4)
- INHBA (inhibin subunit beta A)
- RPL35A (ribosomal protein L35a)
- PHLDA1 (pleckstrin homology like domain family A member 1)
- IL11 (interleukin 11)
- IL1B (interleukin 1 beta)
- CAPN2 (calpain 2)
- OSMR (oncostatin M receptor)
- SLC4A7 (solute carrier family 4 member 7)
- NECTIN2 (nectin cell adhesion molecule 2)
- CLIC4 (CLIC family member 4)
- GFPT2 (glutamine--fructose-6-phosphate transaminase 2)
- CAVIN1 (caveolae associated protein 1)
- SLC16A3 (solute carrier family 16 member 3)
- CD82 (CD82 molecule)
- FLNA (filamin A)
- CALM1 (calmodulin 1)
- TNNC1 (troponin C1, slow skeletal and cardiac type)
- PGK1 (phosphoglycerate kinase 1)
- NT5E (5'-nucleotidase ecto)
- SMURF2 (SMAD specific E3 ubiquitin protein ligase 2)
- PTPN12 (protein tyrosine phosphatase non-receptor type 12)
- HSPA5 (heat shock protein family A (Hsp70) member 5)
- S100A10 (S100 calcium binding protein A10)
- DDX5 (DEAD-box helicase 5)
- RRM2 (ribonucleotide reductase regulatory subunit M2)
- SH2B3 (SH2B adaptor protein 3)
- ARHGAP22 (Rho GTPase activating protein 22)
- HNRNPA2B1 (heterogeneous nuclear ribonucleoprotein A2/B1)
- SEMA4B (semaphorin 4B)
- NFE2L2 (NFE2 like bZIP transcription factor 2)
- IQCJ-SCHIP1 (IQCJ-SCHIP1 readthrough)
- PDLIM5 (PDZ and LIM domain 5)
- ENPP1 (ectonucleotide pyrophosphatase/phosphodiesterase 1)
- COL6A1 (collagen type VI alpha 1 chain)
- NIBAN2 (niban apoptosis regulator 2)
- TPM4 (tropomyosin 4)
- SLC25A37 (solute carrier family 25 member 37)
- RPS24 (ribosomal protein S24)
- ANTXR2 (ANTXR cell adhesion molecule 2)
- ZBTB38 (zinc finger and BTB domain containing 38)
- LAMA4 (laminin subunit alpha 4)
- CAPRIN2 (caprin family member 2)
- COL6A3 (collagen type VI alpha 3 chain)
- NABP1 (nucleic acid binding protein 1)
- NLK (nemo like kinase)
- MPRIP (myosin phosphatase Rho interacting protein)
- PALM2AKAP2 (PALM2 and AKAP2 fusion)
- RAD21 (RAD21 cohesin complex component)
- PRSS23 (serine protease 23)
- TOP1 (DNA topoisomerase I)
